# NPTX1

Organism: Homo sapiens
Source: CM4AI KOLF21J CRISPRi Gene Perturbation Atlas, Harmonizome

Up-regulated genes (200):
ABCC11, ABCC4, ACKR1, ACSS1, ADGRD1, ADH1A, ADIPOQ, ADRA2A, ADRB3, AKR7L, ALPG, AMDHD1, AMER2, ANGPTL7, ANKRD40CL, AP5S1, ASCL2, ASTL, ATOH1, BARX1, BIN2, C3orf22, C9orf152, CALHM1, CATIP,
CAVIN2, CDC42EP3, CFAP119, CFLAR, CHRM4, CHRNA1, CIT, CLCA1, COL15A1, CRIPT, CSAG3, CWH43, CX3CR1, CXCL2, CYP2E1, DDX42, DHPS, DNAH8, DNAJB6, DND1, DSG3, DUSP4, DUSP9, EFCC1, ELFN2,
ERN2, ETV4, F11, FADS6, FAM187B, FAM229A, FBXO15, FEZ2, FIMP1, FLI1, GABRA5, GAGE10, GBA3, GBX1, GGT5, GJA10, GOLGA8N, GOLGA8T, GPR22, GPR35, GRID2, GRM2, GRTP1, GTSF1, GYPB,
H3C3, HECW1, HGD, HLA-DPA1, HMX2, HSD3B7, HSPA13, IL16, IL32, IQCC, IRF8, ITGAM, ITGB3, ITPKA, JSRP1, KCNE1, KCTD19, KLHL35, KLK8, LCT, LEP, LIPH, LMOD1, LST1, LY6H,
LY6K, MAP3K19, MLIP, MNX1, MOGAT3, MRPL23, MT1G, MT1M, MTTP, MYOG, NDOR1, NKPD1, NPM2, NPY2R, NRGN, NTRK2, NTSR1, NUCKS1, ODAD1, OR2A7, OR2AG1, OR5V1, PATE4, PCDHA3, PDE1B,
PEAR1, PENK, PHOSPHO2, PIWIL3, PLAAT4, PLEK2, PLEKHH1, PRB2, PRLR, PRM1, PRSS22, PSME1, PTPRB, PWP2, PXDC1, RAG2, RASL10A, RASL11A, RBFOX1, RFX6, RGPD3, RNF222, RSPH1, RXFP3, S100A6,
S100Z, SCN2B, SCRT2, SERPINA11, SLC11A1, SLC17A7, SLC23A3, SLX1B, SOSTDC1, SP6, SPACA1, SPACDR, SPAM1, SPATA31G1, SPMIP11, SPPL2A, STING1, TBX19, TBX20, TENT5D, TFF2, TLR7, TLR8, TMEM151A, TMEM191C,
TMEM272, TMIGD2, TMPRSS3, TNNI2, TRPV3, TSFM, TSPAN16, TUBA3E, UBE2U, UBQLNL, UGT2A1, UTP18, WDR18, WDR37, WDR73, XNDC1N, ZBED6, ZC2HC1B, ZDHHC24, ZNF366, ZNF502, ZNF648, ZNF831, ZSWIM1, ZSWIM4
